# CPC006 A673 6H-BRD-K41859756-10.0

Organism: Homo sapiens
Source: Enrichr library LINCS L1000 Chem Pert
Set type: genes differentially expressed after treatment with a drug or compound
Resource: https://clue.io/

Up-regulated or higher (127):
PLXDC1, RPL31, DTL, EPN2, POLR2J, BSPRY, TUBB6, ASGR1, RNASEH2A, NUDT7, CALCRL, SPINK2, SPN, SPPL2B, SRGN, IGHM, HAVCR1, SNAPC3, C2CD5, IDUA, MNAT1, CTBP2, APOL3, NQO2, RFPL2,
PLP1, HSP90B1, HSD17B11, ARHGAP35, HSPH1, APMAP, ASMTL, POLR3F, POP5, DTNA, PPP1R14B, EDA, GNG11, PODXL, CLCNKB, SERPINB13, CYP51A1, ATP1B1, ATP2C1, FGA, RPA2, HLA-DRA, CRTC3, FZR1, ERC2,
HUS1, BRAP, OTOF, SLC38A7, CHST5, PLPBP, CNTN1, HNF4A, RPL18, ALPG, SLC22A1, XPO7, ENPP1, STIMATE, MVB12B, PLSCR2, PLXNB1, FRS3, ENSA, ATP2B3, SSTR3, SIKE1, RAP2A, CRY2, POLD4,
SOD2, COL4A3, EPOR, COQ8A, KNG1, ADH5, DVL1, CCL25, SLC30A10, MELK, CEP76, JUN, ABR, MMP1, AGPAT5, PRX, CLDN18, RFX1, CLOCK, CD40, PAGR1, PSORS1C2, CDKN2A, PLXNA1, ATP2B2,
SRPK3, APOOL, NPR1, CCDC30, DICER1, C5, CBLL1, ARSD, CRTAP, DOCK6, CFAP410, SQLE, SLC38A6, GJB3, PLS3, HNRNPF, ARHGAP33, SLC3A2, CDC14B, ASRGL1, SRC, DYNC1LI2, SLC29A1, G6PC2, LILRB3,
ZNF586, MAGOHB

Down-regulated or lower (46):
ABCA5, ABCA6, ALOX5AP, ARHGAP19, ARHGAP22, ARID5B, ASXL2, ATP2B1, ATXN10, BBS4, CARMIL1, CASC3, CCDC33, CCHCR1, CD1B, CETN3, CLEC16A, CYLD, DAG1, DCP1A, DNAJC9, DPT, DSP, DTNB, DUSP4,
ELK4, GAPDH, GTF3C2, HCN2, HDAC6, ID2, IL4R, ITGB2, KCNH6, LSM14A, MBD3, NEDD4L, NPAS2, NPC1, PLCB3, PPID, PPP1R17, PTPRK, RAB3GAP2, TBL1Y, TBPL1
